# K562 HESPERADIN 100NM 24H

Organism: Homo sapiens
Source: Enrichr library Sciplex Drug Perturbation Signatures 2025
Set type: genes differentially expressed after treatment with a drug or compound
Resource: https://jaspar.elixir.no/

Up-regulated or higher (498):
ABHD18, ABHD2, ABHD5, ABL1, ACACA, ACSL4, ACSS2, ACTR10, ACYP2, ADAM10, ADAMTS3, ADAMTS6, ADCY7, ADGRV1, ADIPOR2, ADPGK, AGAP1, AGAP3, AK1, AK3, AKAP9, ALDH1A2, ANAPC16, ANGPT1, ANK3,
ANKRD10, ANKRD17, ANKS1A, ANO10, ANO6, AOPEP, AP2A1, AP3S1, APOE, ARHGAP11B, ARHGAP28, ARHGAP6, ARID1B, ARL5A, ASAP1, ASH1L, ASH2L, ASXL2, ATF7IP2, ATP11B, ATP6V0A1, ATP6V0A2, ATP6V1A, ATP6V1H, ATXN7L1,
BABAM2, BCAS3, BICRAL, BMP2K, BMPR1A, BMPR1B, BNIP2, BRAF, BRWD3, BSDC1, BTNL9, CADM2, CASS4, CBR4, CCDC91, CCM2, CD46, CD55, CD58, CDC42BPA, CDC73, CDK19, CEP170, CFAP161, CHCHD3,
CHPT1, CLASP2, CLCN6, CMC4, CNOT10, CNOT4, CNOT6L, CNST, COP1, CORO1C, CPEB1, CPED1, CPPED1, CPQ, CREB1, CREB3L2, CRPPA, CRTC1, CTCFL, CTTN, CUX1, DARS1, DCAF6, DCTN2, DENND1A,
DLG1, DMD, DNAAF9, DNAH14, DNASE1, DOCK8, DPF3, DPYS, DSTYK, DYRK1A, EFL1, EGF, EIF2AK1, EIF2S2, EIF4G3, ELAPOR2, ELP4, ENOSF1, ENSA, EPC2, ETFA, EXOC3L2, EXOC4, EXOC6, FADS2,
FAM117A, FAM13A, FAM149B1, FAM222B, FASTKD1, FBXO11, FBXO42, FDPS, FER, FGF13, FHIT, FKBP5, FLNA, FRMD8, FUBP3, FYN, GAB3, GABPB2, GABRG3, GALK2, GALNT10, GALNT5, GAN, GATA1, GATAD2B,
GBE1, GCNT2, GDNF, GFOD1, GGNBP2, GLIS3, GMPS, GNB1, GNGT1, GOLGA4, GOLM2, GOLPH3L, GPBP1, GPC5, GPHRA, GPR137, GRIK1, GSE1, GTSF1, H2AC6, H2BC8, H4C8, HADHB, HDAC5, HECTD4,
HEPH, HERC1, HERC4, HMBOX1, HP1BP3, HS2ST1, HSPG2, ILRUN, IMMP2L, INVS, IP6K1, IST1, ITFG1, ITGA2B, ITPR1, JAK2, JUP, KAT2B, KCNT2, KDM2A, KDM3B, KDM4C, KDM6A, KEL, KIAA1328,
KLHDC3, KLHL20, KLHL24, KMT2A, KMT2E, LCOR, LCORL, LDB2, LETMD1, LIMD1, LIMS1, LIN28B, LMO2, LRBA, LRCH3, LRP12, LRRC28, LRRC4B, LSR, LTBP1, MACC1, MAN1A1, MAP2K5, MAP3K14, MAP3K5,
MARCHF3, MARCHF8, MARK3, MBD5, MBNL1, MCAM, MDM4, MECP2, MED13, MEF2C, MEIS1, METTL15, MFSD2B, MFSD8, MGA, MGME1, MICU1, MICU2, MIER1, MIS18BP1, MITF, MMP12, MPG, MPHOSPH9, MPP2,
MROH1, MTRES1, MUSK, MYH10, MYO16, MYO1D, MYO3B, MYO9B, NBAS, NCOA1, NCOA6, NEK1, NETO2, NFAT5, NFATC3, NIPBL, NOL4L, NOSTRIN, NPL, NPRL3, NSD2, NSMCE2, NSRP1, NSUN4, NVL,
OCIAD1, OPHN1, ORC4, OSBPL9, P2RX1, PBRM1, PCM1, PCMT1, PCSK6, PDE3B, PDE4D, PDPK1, PDS5B, PDSS2, PEX14, PGAP6, PHC3, PHF14, PHKB, PHLPP1, PIAS2, PIK3CB, PIP5K1B, PISD, PITPNB,
PITRM1, PJA2, PKM, PKN2, PLCL1, PLD3, PLEKHA5, PPA2, PPP1R12B, PPP3CB, PPP4R1, PPP6R2, PRKACB, PRKAR1B, PRKAR2B, PRKCA, PRKCB, PROC, PROS1, PSMD4, PTBP2, PTEN, PTGS1, PTH2R, PTK2,
PTK2B, PTPN12, PTPRA, PUM2, QPRT, R3HDM2, RAB10, RAB28, RABGAP1L, RAPGEF5, RBBP8, RBM12B, RBM33, RBM6, RBMX, RDH13, REDIC1, RELN, RERE, RFX1, RHCE, RHOBTB3, RICTOR, RIPOR3, RNF111,
RNF19A, RNF215, RPS6KA3, RPS6KC1, RREB1, RSRP1, RTN3, RTTN, RUNX1, SAMD4A, SAMTOR, SATB2, SDCCAG8, SELENOF, SEPTIN6, SERGEF, SERP1, SERPINB6, SERPINB9, SETD5, SGMS1, SIK3, SIPA1L1, SIPA1L3, SKAP2,
SLC10A7, SLC25A17, SLC25A37, SLC25A42, SLC2A13, SLC30A5, SLC35F5, SLC44A5, SLCO2B1, SLMAP, SMAD2, SMARCC2, SNAP29, SNX14, SNX29, SNX9, SORBS1, SOX6, SPAG9, SPATS2, SPECC1, SPG11, SPIRE1, SPTLC2, SREBF2,
SSH2, ST3GAL2, ST3GAL3, ST8SIA6, STAM, STAT5B, STAU2, STK38, STRN3, STX8, STXBP5, SUGP2, SWI5, SYNGAP1, SYNJ2, TAC4, TANGO2, TANK, TAOK3, TARBP1, TBC1D5, TBK1, TCF12, TENM1, TFPI,
TFR2, TLN1, TMEM108, TMEM245, TMEM63A, TMEM87B, TNFRSF1B, TNIK, TNRC6B, TOM1L2, TOP1, TOP6BL, TOR1AIP1, TRA2A, TRAPPC9, TRIM24, TRMT10B, TSPAN5, TTC13, TTC7B, TXK, UBE2B, UBE2Q2, UBR3, UBR4,
UEVLD, UIMC1, UNC13D, UQCRC2, USP15, USP33, USP34, USP53, VPS13A, VPS13B, VPS13D, VPS26C, VRK2, WAC, WASHC4, WDFY3, WDR44, WNK4, WRN, WWOX, XRN1, YEATS2, YLPM1, ZBTB20, ZBTB38,
ZC3H13, ZCCHC7, ZEB2, ZER1, ZFAND3, ZFAND6, ZFPM1, ZFPM2, ZHX3, ZMYM2, ZMYM4, ZMYND8, ZNF207, ZNF33A, ZNF407, ZNF440, ZNF445, ZNF451, ZNF586, ZNF609, ZNF644, ZNF846, ZSWIM6

Down-regulated or lower (499):
AAK1 AARS1 ABCC5 ABCF1 ACBD3 ACBD6 ACTN4 ADD3 AFG2A AGFG1 AHCTF1 AHCY AIG1 ANAPC5 ANK1 ANKRD11 ANKRD13C ANKRD27 ANKRD28 ANP32B ANTXR2 APPBP2 ARHGEF2 ARL15 ASPM
ATG10 ATP1B3 ATP2A2 ATP2B1 ATP6V0E1 B3GAT3 BACH2 BAZ1B BCLAF1 BCR BPTF BRCA1 BTF3L4 BTG1 BUB1 CAB39 CALU CANX CAP1 CAVIN1 CCNI CCT3 CCT4 CCT5 CCT6A
CD81 CDC45 CDCA2 CDK6 CDKAL1 CELF2 CENPE CENPF CEP350 CEP57L1 CEP83 CERS6 CHCHD2 CHD1 CHD4 CHORDC1 CLIC2 CLSPN CLTCL1 CMSS1 CNKSR3 COG5 COX8A CPEB4 CRY1
CSDE1 CSE1L CTBP2 CTCF CTNNA1 CTSC CUL1 CXXC5 CYRIB DCAF10 DCAF16 DDOST DDX10 DDX42 DDX46 DDX50 DEK DHCR7 DHX15 DIAPH1 DNAJC3 DNAJC5 DNM2 DNMT3B DSG2
DYNC1H1 EDARADD EEA1 EEF1D EEF2 EEF2K EFCAB14 EHBP1 EIF1 EIF2B3 EIF3A EIF3I EIF4G1 ENO1 EPB41 EPRS1 ESRRB ESYT1 EVL FAF1 FAF2 FANCD2 FANCI FASN FBXO28
FBXW7 FBXW8 FLNC FMNL3 FN1 FNBP4 FNDC3A FNDC3B FOSL1 FOXJ3 FOXK2 FRRS1 FTH1 FTL G3BP1 GANAB GAPDH GART GCLM GDI2 GFPT1 GLO1 GNAI3 GNAQ GON4L
GPHN GPR107 GSPT1 GTF2IRD1 GULP1 H2AZ2 H3-3B HADHA HAT1 HBE1 HBG1 HBG2 HCFC1 HEATR1 HIC2 HM13 HMGA1 HNRNPF HOMER1 HPCAL1 HPRT1 HSP90AA1 HSP90AB1 HSP90B1 HSPA5
HSPA9 HSPD1 IGBP1 IGF2BP3 IKZF4 IL6ST ILF3 IMMP1L IMMT INO80 INSIG1 IQGAP1 ITPRIP JARID2 JMJD1C KCNQ5 KDELR1 KHDRBS1 KHSRP KIF13A KIF5B KLHDC10 KMT2C KMT5A KNL1
KPNB1 KRT8 LAPTM4B LAPTM5 LARP1 LDHA LDLR LEPROT LLGL2 LMAN2 LOC112694756 LONP1 LPIN2 LRP8 LRRFIP1 LSM12 LUC7L LYRM7 MACF1 MAML2 MAN1A2 MAP1B MAP3K20 MAP4 MAP4K4
MAP7 MAPK1 MAPK14 MAPKAP1 MBD4 MBTPS1 MCM4 MCM6 MCM7 MDN1 MEIOB METTL16 MFSD11 MIA3 MIPOL1 MKI67 MLLT10 MOB3B MRPL13 MRPS18B MSI2 MTCH2 MTDH MTG2 MTHFD1L
MYLIP NAA15 NACA NANS NAP1L1 NCALD NCAM2 NCOA7 NDC1 NDE1 NDUFAF2 NFATC2IP NFE2L2 NMU NOC2L NOL8 NOP56 NOP58 NPM1 NR6A1 NRF1 NSD1 NUCKS1 NUP107 NUP153
NUP155 NUP160 NUP205 NUP214 OSBPL3 P4HA1 PABPC1 PAICS PAPSS1 PDIA3 PDIA6 PDS5A PHIP PICALM PIP4K2A PKP4 PNPLA8 POLH POLR2B PPM1G PPP2R2D PPP2R5A PRKAR2A PRKDC PRR11
PRRC2B PRRC2C PSMA5 PSMC2 PSMD14 PSMD8 PTBP1 PTBP3 PTGES3 PTP4A2 R3HDM1 RAB11FIP1 RAB1A RABEPK RACK1 RANBP9 RBBP4 RBM15 RBM25 RBM28 REPS1 RFWD3 RHAG RHBDD2 RHEB
RHOA RNASE3 RNF149 RNF157 RNGTT RNPS1 ROCK2 RPL13A RPL14 RPL15 RPL18 RPL23 RPL28 RPL29 RPL3 RPL30 RPL35A RPL37 RPL7A RPL7L1 RPL8 RPLP0 RPN2 RPRD2 RPS11
RPS12 RPS15 RPS16 RPS18 RPS2 RPS27 RPS5 RPS6KA5 RPS7 RPS8 RRP7A RSBN1L RTN4 RUSC2 SACK1A SAMSN1 SBNO1 SCAMP2 SCD SCG3 SCN9A SEC11A SEC24A SEC31A SEMA3A
SENP7 SEPTIN9 SERBP1 SET SETD2 SF3A3 SFPQ SFSWAP SLA2 SLC16A1 SLC1A5 SLC20A2 SLC25A1 SLC25A13 SLC25A2 SLC2A3 SLC35E1 SLC38A1 SLC39A11 SLC3A2 SLC6A6 SLC6A8 SLC7A11 SMAD3 SMC1A
SMYD3 SND1 SNRNP70 SNRPB SNU13 SON SORCS1 SOS1 SPTBN1 SRPK1 SRRM2 SSB SSBP3 SSR1 SSRP1 STAG2 STARD3 STAU1 STIP1 STRBP SUN1 SYNCRIP SZRD1 TAB2 TAF1
TAF2 TAF4B TBCA TBL1XR1 TCP1 TET1 TFRC THADA THRB TIMM44 TMBIM6 TMC6 TMCC1 TMEM273 TNPO1 TNPO2 TNPO3 TOMM20 TOP2A TOPBP1 TOR1AIP2 TPI1 TPM3 TPR TPX2
TRIM27 TRIM28 TSC22D2 TUBA1B TUBB TXNIP TXNRD1 U2SURP UBA6 UBAC1 UBAC2 UBB UBE2G1 UBE2G2 UBE2K UBL4A UBN2 UCHL5 UCK2 UNKL UQCRH USP32 USP6NL UVRAG VAPA
VCL VIM VPS72 VWDE WARS1 WASF2 WDR43 WDR70 XKR3 XRCC5 XYLB YARS1 YDJC YES1 YIF1B YWHAB YY1 ZC3H18 ZFC3H1 ZFYVE28 ZFYVE9 ZNF124 ZNF148 ZYG11B
